Set: CPC013 HT29 6H-s1152-10.0
Species: Homo sapiens
Database: Enrichr library LINCS L1000 Chem Pert
Set type: genes differentially expressed after treatment with a drug or compound
Resource: https://clue.io/

Up-regulated or higher (18):
CLN3, CREBBP, CD81, EP300, CALM1, DDB2, ADH5, CRYZ, SKIC2, ADAP1, ICAM3, GFPT1, L1CAM, DRD1, CUL9, DCAF11, CASKIN2, PRRC2C

Down-regulated or lower (44):
CHMP1B, ALX3, SMNDC1, TIMM9, HDAC6, ATP6V0C, CNPY2, BAHCC1, FGF5, AURKA, CARMIL1, NALF1, DDIT4, SESN1, SH3BP5, HS3ST1, IL4R, CCR9, CHMP6, GH1, URI1, BHLHE40, CTTN, ATRAID, ATP2B1,
NIPSNAP1, ATXN10, LPGAT1, CDC40, APOC1, NPR2, PRPF18, TCERG1, CA4, CPOX, JPT2, MRPL19, FAM149B1, ASMT, PPP1CA, DBH, EIF4E2, FAM153A, AMACR
